Ractopamine
Homo sapiens, Enrichr library LINCS L1000 Chem Pert Consensus Sigs

Set type: genes differentially expressed after treatment with a drug or compound
Resource: https://maayanlab.cloud/sigcom-lincs/#/Download

Up-regulated or higher (244):
CAMK1 ELN IL33R TSNAX MT1E BCL7B EPB41L4B MMP11 RPL39L PLAT ZIC1 LGALS3BP PLA2G2A BEX1 COL6A1 CCP110 FBN2 DESI2 FGFR4 ADD3 PDS5A RUBCNL NEO1 RHOC ARPC1A
NUP85 GPX7 PCLAF KLK5 MAP4K4 CEMIP STK17A NAT1 NXN RPL36AL ZYX CRISPLD2 MMP2 PLEKHM1 CDR2L CHIC2 GCNT1 PLK2 CARMIL1 SLC17A7 ABCC5 IFRD2 NPY1R MTERF3 XYLT1
HOXB6 PMAIP1 ENC1 DDR2 BIRC3 ATP6V1G1 HOXC10 BNIP2 MGP GSTA4 P2RX5 PRR16 MRPS7 OTULINL SLC12A2 SLPI NCDN REG1A PSMA4 PALLD KRCC1 CCNB2 PTDSS1 NHERF1 NME7
BCL2 OLFM4 ASPN BCHE CHODL CLIC5 DUSP22 NELL2 NCOA3 TCN1 KRT16 ISLR SCYL3 F2R DLD PRKCQ COPS7A ANKRD11 JPT1 SOX11 ELANE CASP10 ITGBL1 GATA6 RAC2
NSG1 SLC25A32 NUDT11 SC5D MAMLD1 TMT1A SCG5 SRD5A1 GPR20 SNAI2 SAMSN1 THY1 UGCG SLC19A2 SH3BGRL3 RBM34 S100A7 WT1 DEFA4 PROM1 FAIM UAP1 FSD1 MFAP4 IKZF1
SHC1 TMEM45A REEP1 GTPBP8 TYRP1 HOXC6 NFAT5 SPRY1 CD69 NCK2 SOBP ANXA3 NOTCH3 TOR1A ADAMTS1 ATN1 TAF7 PNMA8A SPTAN1 DEPP1 CLCA2 PFKL PDGFRA NUDT9 INHBA
MLXIP ATP1A1 PTGER2 PRKAG2 ATF1 NFIB PDE1A LY96 DRC9 TFRC CILP SLC24A3 MGAT4B PRAME SNAPC1 MEOX2 YWHAH ALOX5AP CDC42 ERAP2 NCKAP1 GAS1 NMU NPTXR EPN2
CPM EIF5A PCDH17 COL6A2 ABHD11 ANO1 GPA33 NREP DLC1 FHL2 RAB11FIP1 LY6H REG3A CCL20 CENPU SPARCL1 PTH2R CTSZ HOXC4 IFT57 CASP7 TCF4 RGS4 CFLAR FEZ1
PTX3 CLEC2B PRSS12 CEP57 DNAJB6 COL11A1 FASTKD5 C1QB VTCN1 NXF3 CDC42SE1 S100A9 PNKP STUB1 SERPINF1 THBS1 NR2F2 GMFB LPXN CEACAM8 LPAR3 SFRP1 NUSAP1 DEFA5 SUCO
LAMA4 ITGAE APBB2 ETV5 DIPK1A AKAP13 CLEC11A LAMB3 AIM2 MAGEA3 BCL3 LGR5 GJA1 KMO CRIP2 TBC1D9B POSTN CSNK1A1 NDUFC1

Down-regulated or lower (248):
ABCC3, ACAA1, ACKR3, ACSM3, ADAMDEC1, ADGRG2, ADGRG6, ADIRF, AGTR1, ALDH1A1, ALDH2, ALDH3A1, ALDH8A1, AMIGO2, ANG, ANKRD28, AQP1, ARG2, ASPA, ASPH, ATP6V1D, AURKA, AZGP1, BASP1, BLNK,
BST2, BTN3A1, C2CD5, CA12, CALML3, CAPG, CAST, CCL18, CCND1, CD200, CD320, CD40, CD59, CD8A, CDH2, CGA, CHAC1, CHFR, CHL1, CLTB, CNPY3, COCH, CPE, CRCT1, CRNN,
CRYAB, CRYBG1, CSRP2, CXCL13, CXCL5, CYB5A, CYB5R2, CYFIP1, CYTL1, DCLK1, DEFB1, DENND2D, DIO1, DKK1, DLK1, DPYD, DYNLT3, ECM1, EDEM1, EFHD1, EGF, EIF1AY, EIF2AK3, ELL2, EMX2,
ENPP2, EPHA2, ERBIN, ESR1, FGF13, FGFR2, FGFR3, FHOD3, FMO1, FNDC3A, FOSB, FUT9, FXYD2, FZD5, GATM, GBE1, GDPD3, GOLT1B, GPD1L, GPRC5B, GREM1, GREM2, GRWD1, GSDME, GSTM1,
GZMK, HAL, HBB, HBD, HLA-DQB1, HMGA1, HMGCS2, HMGN5, HNRNPH3, HSPA6, HSPB8, HTATIP2, IFI27, IFI44L, IFITM1, IL18, IL6ST, ISG15, ITFG1, IVNS1ABP, JUP, KANK1, KCNMB1, KCNN4, KCTD5,
KDM5D, KLHL2, KYNU, L1CAM, LGALS2, LIPC, LMOD1, LRP2, LUC7L3, LY75, LYPD3, MAL, MAOB, MAP3K5, MAP7, MARCKS, MID1, MMP9, MTCL1, MTHFD1, MUC5B, MX1, MYBPC1, MYH11, MYO5C,
MYOF, NAV2, NCALD, NEBL, NFKB2, NOVA1, NPEPL1, NPRL2, NTRK2, PAEP, PAH, PCDH9, PCK1, PCP4, PDK4, PEX7, PFKP, PHLDA2, PHYH, PIH1D1, PKD2, PLAAT3, PLCG2, PLCXD1, PLK1,
PLLP, PLN, PPARG, PPP1R3C, PPP2CB, PRDX1, PRR4, PSCA, PSIP1, PTER, PTK2, RB1, RBM38, RBP4, RBPMS, RCBTB2, RDH11, REC8, RHCG, RMND1, RNASET2, RNF128, RNF167, RPS4Y1, S100P,
SCML1, SCN1B, SCRN1, SERPINA1, SERPINA5, SERPINA6, SERPINI1, SH3BGRL, SLC14A1, SLC17A9, SLC27A2, SLC37A4, SLC39A8, SLC46A3, SMARCA1, SMPDL3A, SORBS1, SORBS2, SOX2, SPOCK1, SPRR3, SPRY2, SPTLC2, SRGN, SST,
STAG3, STAT1, STC2, STX7, SUCLG2, SULT1C2, SUN1, TCIM, TDO2, TFEB, TFF1, TFPI2, TNFAIP2, TNFRSF11B, TPBG, TPST2, UBR2, VAMP8, VCAM1, VNN1, WFDC2, WSB1, YME1L1
